Organism: Rattus norvegicus
Source: Enrichr library DrugMatrix
Set type: genes differentially expressed in rat or human cells and tissues after a compound
Resource: https://ntp.niehs.nih.gov/drugmatrix/

Up-regulated or higher (274):
Egfr Pyroxd2 Ndfip1 Ahcy Ammecr1l Prps1 Vmp1 Papss2 Fah Ldha Fetub Marchf6 Trappc13 Srsf5 Tmem150a Son Wbp1l Atg12 Txnip Kctd6 Tubb4b Cp Insig2 C1qbp Hspa13
Bpnt1 Rhot1 Snw1 Tmed7 Eif5 Ciapin1 Rnase4 Pdia3 Ephx1 Ca3 Cyp3a23-3a1 Hacl1 Adtrp Lman1 HIAT1 Sult1a1 Cycs Rps6 Prodh1 Mal2 Ldhal1 G0s2 Ifrd1 Aifm1 Pcbp1
Slc38a2 Pts Itih4 Ccl22 Atp6v1a Man1a1 G3bp2 Rab5a Sft2d2 Nsun2 Akr1c14 Upb1 Vdac2 Pcca Dstn Clpx Cpb2 Pitrm1 Klf9 Zfand6 Hrg Coa5 Hsd17b6 Fam91a1 Gls2
Cisd1 Rbbp7 Serpina3c Popdc2 Adh1c Gstm1 Gsta3 Polg2 Dst Tat Serping1 Slco2b1 Creg1 Rpl23 Pttg1ip Bnip3l Arg1 Nfe2l2 Ppif Amfr Srd5a1 Magt1 Fbxo9 Tsku RT1-Da Ptpn11
Pbld1 Pecr Aldh3a2 Atp2b1 Tm9sf2 Kdelr2 G6pc1 Adhfe1 Rapgef4 Gc Sdhb Bkgd Slc6a18 Sar1b C5l1 Dync1li2 Rbbp6 Spcs3 Abcb11 Alas1 Ccdc47 Rida Aadat Lrpprc Nr1h4
F5 Ugt2b15 Dab2ip Psme4 Cdc50a Havcr1 C17h6orf62-ps1 Otc C4bpb Scp2 Canx Ppcs UGT1A6 Pitpnb Stat3 Dmgdh Ubl3 Cd74 Cpeb4 Alb Vdac3 Tcp1 Cyp3a9 Dusp3 Cyp2c11
Sts Rps8 Syvn1 Cmbl Pfkfb1 Agxt2 As3mt Uox Pmpca St3gal6 Ugp2 Ddc Ehhadh Stard7 Rnf103 Cfi Lsm14a Acadvl Slc25a25 Slco1a1 Nudt4 Nop9 Nrep Rmnd5a Rraga
Rtcb Kmo Acox1 Pgk1 Nomo1 Atp6ap2 Clk4 Ip6k1 Atp5f1a Ftcd C3 Pon1 Cyb5a Plpbp Uba2 Timm8a1 Hal Notch2 Tmem135 Mat1a Enpp3 Atp1b1 Dhtkd1 Tnfaip1 Ctsl
Psmd2 Rps3a Isca2 Serpind1 Esd Smim14 Cyp2c22 Fyttd1 Ces1c Cyp2c6 Cyp7a1 Serp1 Cyp3a18 Ppp2cb Mrfap1 Bag3 Fmo3 Cltc Ceacam1 Osgin1 Hspa5 Ece1 C9 SULT1C1 Osbpl9
Sypl1 Tm4sf4 Ppp1r3c Zfp36l1 Slc38a4 Akr1d1 Dpp4 Gda Aldh6a1 Gstt3 Pgam1 Ubqln1 Acaa1b Icam1 Sult2a1 Zfp638 Ankrd13c Prelid1 Plbd1 Acsl4 Sult1e1 Avpr1a Sds Mfsd2a Cyp1a2
Cyp1a1 Dpys Pck1 RGD1309362 Nrbp2 Immt Pdk4 Pgrmc1 Alcam Itih3 Crot Tfrc Pah Map2k5 Hnrnpk Fam120a Myo1b Sumo3 Acp2 Zfp354a Pnpla2 Acsl1 Tgoln2

Down-regulated or lower (326):
Grpel1, Pmvk, Nipsnap1, Hp, Lsr, Retsat, Cd302, Cpt1a, Cavin3, Sc5d, Sub1, RGD1561181, Prph, Wfdc2, Hadh, Htra1, Mrps16, Psmd3, Urah, Mbl1, Fads2, C4bpa, Sert1, Mrpl18, Aox1,
Khk, Ssr2, Tram1, Naxe, Prdx1, Psmb7, Acadl, Lias, Tmem53, Fasn, Xirp1, Hmgcs1, Abhd14b, Cox7b, C18h18orf32, Atp5mc1, Cpn1, Comt, Cd14, Rps19, Naxd, Banf1, Pold4, Slc19a2, Foxa2,
Gsta2, Nsdhl, Acsm2, Glul, Acaa2, Cth, Faap24, Fth1, Dynll2, Pnrc1, Stmp1, Rdh11, Ssna1, Slc22a18, Sdf4, Pnp, Nupr1, Cyp51, Vps51, Nme2, Rpl6, Tmem14c, Prdx2, Dcxr, Slc10a1,
Orm1, Fkbp11, Fabp7, Ei24, Rps10, Pfdn5, Hsbp1, Use1, Arf5, Lamtor2, Hsd3b7, Ninj1, Ebpl, Cmpk1, Mtarc2, Apoe, Mmp2, Amacr, Tacr1, Cops4, Decr1, Atp5po, Apoa1, RGD1565157, Hoga1,
Hprt1, Tmem256, Rnls, Mrpl43, CES5, Nme3, Tpt1, Uqcc2, Rpl39, Spp2, Tst, Serpina3n, Tbca, Churc1, Tsc22d1, Apoa2, Txn1, Cstb, Fcgrt, Dio1, Baat, Smpd1, Pkdcc, Rps15, Tln2,
Kcna2, Vkorc1, Mpst, Eef2, Slc22a7, Selenof, Slc37a4, Adora3, Timm23, Polr2i, Mrpl15, Camk1, Atp6v0b, Ubl4a, Gadd45gip1, Serpina10, Slpi, Col18a1, Mrpl17, Oaf, Tmbim6, Dusp2, Crym, Acly, Smad5,
Tprg1l, Micos10, Sigmar1, Dnajc3, Mgst1, Rnaset2, Eef1b2, Txndc15, Nlgn2, Jagn1, Sdf2l1, Ndufs7, Bri3, Proc, Lage3, Fmo1, Atp5mc2, Timm13, C1qc, Pgrmc2, Lcat, Scn4a, Rps17, Mgat3, Hao2,
Tyrobp, Mrps23, Mrpl16, Apoc1, Apoa5, Slc22a1, Tagln2, Ndufaf8, Acads, Manf, Arhgef19, Serpina3m, Mdh2, Csad, Ccs, Ugdh, Atp5f1c, Cyp2e1, Slc38a3, Hsd17b2, Cideb, Rpl18, Hspa8, Prdx4, Psmb10,
Mrps5, Rpl32, Ang, Ier2, Gclm, Grhpr, Gchfr, Hhex, Nherf1, Msmo1, C13h1orf115, Exosc4, Trir, Msrb1, Pccb, Macrod1, Cela1, Cdc42, Tmem176a, Bcas2, Secisbp2l, C1qa, Gjb1, Slc66a2, Rps20,
Ebp, Vps29, Pabir1, Alad, Hmga2, C1qb, Cd63, Pklr, Dhrs3, Rpl10, Jtb, Ibsp, Atp5f1d, Cuta, Plg, Npc2, Cebpa, Akr1a1, Pigr, Mgat1, Slc2a2, Fabp1, LOC120101643, Tspan12, Ctdsp1,
Gamt, Adi1, Shmt2, Sparc, Idi1, Cyp4f6, Cope, Psma4, Bsg, Pfdn1, Ndufb8, Rrbp1, Ndufb11, Mtarc1, Prodh2, Sod1, Plbd2, Atp5mf, Gbe1, Pemt, Katnbl1, Rarres2, Rps11, Spon2, Id3,
Perp, Abcc2, Rpl10a, Bola1, Cdo1, Tmem205, Slc25a30, Cox7a2l, Mrpl32, Lrp1, Mpc1, Plekhb1, Nedd8, Cdip1, Capn15, Cops9, Mrps24, Cldn3, Psme1, Myh9, Hpn, Fads1, Rnf5, Nipsnap3a, Gdi2,
Selenow, Mgmt, Mrps12, Asgr2, Rrp7a, S100a16, Ppm1a, Anapc11, Rpsa, Stard10, Mrps33, Sec11a, Pgap6, Tmt1a, Ndufa5, Psmb3, Rai14, Slc16a1, Mif, Cyp2a2, Stac3, Asic3, Csrp1, Ppp1ca, Ghdc,
Sars1

Set: Zileuton-450 mg/kg in Corn Oil-Rat-Liver-0.25d
